Organism: Homo sapiens
Source: Enrichr library LINCS L1000 Chem Pert
Set type: genes differentially expressed after treatment with a drug or compound
Resource: https://clue.io/

Up-regulated or higher (98):
- NUSAP1 (nucleolar and spindle associated protein 1)
- HSD17B11 (hydroxysteroid 17-beta dehydrogenase 11)
- ZNHIT2 (zinc finger HIT-type containing 2)
- URI1 (URI1 prefoldin like chaperone)
- ALDH3A2 (aldehyde dehydrogenase 3 family member A2)
- NALF2 (NALCN channel auxiliary factor 2)
- ARMCX6 (armadillo repeat containing X-linked 6)
- FBXW10B (F-box and WD repeat domain containing 10B)
- EIF3M (eukaryotic translation initiation factor 3 subunit M)
- BAZ2A (bromodomain adjacent to zinc finger domain 2A)
- EGFR (epidermal growth factor receptor)
- ST3GAL6 (ST3 beta-galactoside alpha-2,3-sialyltransferase 6)
- CTTN (cortactin)
- CARMIL1 (capping protein regulator and myosin 1 linker 1)
- FERMT2 (FERM domain containing kindlin 2)
- BAHCC1 (BAH domain and coiled-coil containing 1)
- MKNK1 (MAPK interacting serine/threonine kinase 1)
- MMP1 (matrix metallopeptidase 1)
- GRM5 (glutamate metabotropic receptor 5)
- ARHGAP33 (Rho GTPase activating protein 33)
- ELK4 (ETS transcription factor ELK4)
- ASIC2 (acid sensing ion channel subunit 2)
- ITGB3 (integrin subunit beta 3)
- SLC5A6 (solute carrier family 5 member 6)
- ALDH1A2 (aldehyde dehydrogenase 1 family member A2)
- ZNF443 (zinc finger protein 443)
- TLE6 (TLE family member 6, subcortical maternal complex member)
- EHMT1 (euchromatic histone lysine methyltransferase 1)
- HBB (hemoglobin subunit beta)
- NPBWR2 (neuropeptides B and W receptor 2)
- PGRMC1 (progesterone receptor membrane component 1)
- LEPR (leptin receptor)
- ARHGAP32 (Rho GTPase activating protein 32)
- APOOL (apolipoprotein O like)
- EPS8 (EGFR pathway substrate 8, signaling adaptor)
- CDK10 (cyclin dependent kinase 10)
- GYG2 (glycogenin 2)
- MYLK (myosin light chain kinase)
- DSP (desmoplakin)
- HCN2 (hyperpolarization activated cyclic nucleotide gated potassium and sodium channel 2)
- CLEC7A (C-type lectin domain containing 7A)
- CACNB1 (calcium voltage-gated channel auxiliary subunit beta 1)
- KCTD12 (potassium channel tetramerization domain containing 12)
- FAM234B (family with sequence similarity 234 member B)
- EPOR (erythropoietin receptor)
- CCL5 (C-C motif chemokine ligand 5)
- ATP2B1 (ATPase plasma membrane Ca2+ transporting 1)
- ECEL1 (endothelin converting enzyme like 1)
- HES1 (hes family bHLH transcription factor 1)
- NR2F6 (nuclear receptor subfamily 2 group F member 6)
- ZDHHC11 (zDHHC palmitoyltransferase 11)
- GM2A (ganglioside GM2 activator)
- DMWD (DM1 locus, WD repeat containing)
- ATP5F1D (ATP synthase F1 subunit delta)
- CD6 (CD6 molecule)
- DKC1 (dyskerin pseudouridine synthase 1)
- ATXN10 (ataxin 10)
- CTBP2 (C-terminal binding protein 2)
- FAM149B1 (family with sequence similarity 149 member B1)
- CEP85 (centrosomal protein 85)
- ITCH (itchy E3 ubiquitin protein ligase)
- C5 (complement C5)
- FKBP1A (FKBP prolyl isomerase 1A)
- HTATSF1 (HIV-1 Tat specific factor 1)
- BEX4 (brain expressed X-linked 4)
- EPS8L1 (EPS8 signaling adaptor L1)
- IGHM (immunoglobulin heavy constant mu)
- ATP6V0E1 (ATPase H+ transporting V0 subunit e1)
- EPB41L2 (erythrocyte membrane protein band 4.1 like 2)
- AP3D1 (adaptor related protein complex 3 subunit delta 1)
- DPM2 (dolichyl-phosphate mannosyltransferase subunit 2, regulatory)
- INPP4B (inositol polyphosphate-4-phosphatase type II B)
- FDFT1 (farnesyl-diphosphate farnesyltransferase 1)
- HCFC2 (host cell factor C2)
- ZNHIT6 (zinc finger HIT-type containing 6)
- CDK17 (cyclin dependent kinase 17)
- VAT1 (vesicle amine transport 1)
- C1QA (complement C1q A chain)
- CHRNA9 (cholinergic receptor nicotinic alpha 9 subunit)
- ZNF783 (zinc finger protein 783)
- ATXN7L1 (ataxin 7 like 1)
- FAM184A (family with sequence similarity 184 member A)
- ACSBG1 (acyl-CoA synthetase bubblegum family member 1)
- SPAG7 (sperm associated antigen 7)
- APEH (acylaminoacyl-peptide hydrolase)
- CPS1 (carbamoyl-phosphate synthase 1)
- AK2 (adenylate kinase 2)
- ADAM28 (ADAM metallopeptidase domain 28)
- PNLIPRP2 (pancreatic lipase related protein 2 (gene/pseudogene))
- DKK3 (dickkopf Wnt signaling pathway inhibitor 3)
- CLN5 (CLN5 lysosomal BMP synthase)
- CD86 (CD86 molecule)
- AKIRIN2-AS1
- AKTIP (AKT interacting protein)
- CTRB2 (chymotrypsinogen B2)
- GABRR2 (gamma-aminobutyric acid type A receptor subunit rho2)
- CCL18 (C-C motif chemokine ligand 18)
- SPEN (spen family transcriptional repressor)

Down-regulated or lower (48):
- ABR (ABR activator of RhoGEF and GTPase)
- ACAA2 (acetyl-CoA acyltransferase 2)
- ASPH (aspartate beta-hydroxylase)
- ATP6V0E1 (ATPase H+ transporting V0 subunit e1)
- BAZ2A (bromodomain adjacent to zinc finger domain 2A)
- BRD3OS (BRD3 opposite strand)
- BTF3P11 (basic transcription factor 3 pseudogene 11)
- BZW1 (basic leucine zipper and W2 domains 1)
- C6orf62 (chromosome 6 open reading frame 62)
- CAPNS1 (calpain small subunit 1)
- CD4 (CD4 molecule)
- CD47 (CD47 molecule)
- CDC14B (cell division cycle 14B)
- CDC16 (cell division cycle 16)
- CIAO3 (cytosolic iron-sulfur assembly component 3)
- CMPK1 (cytidine/uridine monophosphate kinase 1)
- COMT (catechol-O-methyltransferase)
- COPZ1 (coat protein complex I subunit zeta 1)
- CPNE3 (copine 3)
- DCUN1D4 (defective in cullin neddylation 1 domain containing 4)
- DDX27 (DEAD-box helicase 27)
- ECPAS (Ecm29 proteasome adaptor and scaffold)
- EID1 (EP300 interacting inhibitor of differentiation 1)
- EPB41L1 (erythrocyte membrane protein band 4.1 like 1)
- FAT1 (FAT atypical cadherin 1)
- FBXO11 (F-box protein 11)
- GPR161 (G protein-coupled receptor 161)
- ICAM3 (intercellular adhesion molecule 3)
- IFNA2 (interferon alpha 2)
- IFT81 (intraflagellar transport 81)
- ILF2 (interleukin enhancer binding factor 2)
- KAZN (kazrin, periplakin interacting protein)
- KCNK15 (potassium two pore domain channel subfamily K member 15)
- LAX1 (lymphocyte transmembrane adaptor 1)
- LHCGR (luteinizing hormone/choriogonadotropin receptor)
- NCK2 (NCK adaptor protein 2)
- NPY (neuropeptide Y)
- NR4A3 (nuclear receptor subfamily 4 group A member 3)
- NRG1 (neuregulin 1)
- OPRM1 (opioid receptor mu 1)
- PLXND1 (plexin D1)
- PRG4 (proteoglycan 4)
- PSMA7 (proteasome 20S subunit alpha 7)
- TEK (TEK receptor tyrosine kinase)
- TMEM267 (transmembrane protein 267)
- TRAPPC6A (trafficking protein particle complex subunit 6A)
- ZBP1 (Z-DNA binding protein 1)
- ZZEF1 (zinc finger ZZ-type and EF-hand domain containing 1)

Gene set: CPC015 HEPG2 6H-fipronil-10.0
